Organism: Homo sapiens
Source: Harmonizome dataset CM4AI KOLF21J CRISPRi Gene Perturbation Atlas
Set type: gene perturbation
Association: gene-gene perturbation associations by differential expression of gene A following perturbation of gene B
Measurement: gene expression by RNA-seq

Increased expression (222):
SLC35D3, SSTR1, TM4SF20, CDKN2B, AADACL4, SLC15A4, SLC9C2, SPRR1B, FAM221B, ADGB, HES4, ZNF662, FOXD2, ACTL10, SRL, FGF21, ASB15, SLC5A7, LRRTM1, SCGB3A1, PDIA2, PTGFR, UBE2U, POSTN, SLC22A6,
GPAT2, TLDC2, EMCN, FGF5, SOST, PIEZO2, CD33, DBH, PRDM1, PRR29, MS4A18, PAEP, CRIP1, C8orf74, SOWAHB, NUDT15, LRRIQ4, SETSIP, TREML1, ANKRD30A, OAS2, PRR20G, TRAPPC3L, TRPC7, OR6F1,
TMPRSS3, TRIM31, ADRB1, MYEOV, DOK2, RAB36, ST6GALNAC2, TMOD4, DPEP2NB, C8orf90, SYSRN, OOSP4A, MDFIC2, MYMK, VXN, MYOCOS, H1-6, IMPG1, MROH5, UGT2A1, SH3TC1, GDF10, TPTE, MSX2, AMHR2,
CD48, MAGEB1, TUBA3E, PCDHB13, APOBEC4, SPDYC, SOAT2, ACE2, C21orf91, FGFBP2, C6, C7orf57, SASH3, EXOC3L1, CDK5R2, PRB4, NPC1L1, UBQLNL, C11orf16, TREH, POU2AF1, EVPLL, P2RY13, PRR23A, VWA3B,
C8orf89, TPSB2, CALHM3, WFDC5, AQP7, CLRN2, CYSLTR1, GLOD5, DUOX2, SCML4, JSRP1, MKRN3, KLK14, KLK12, KIAA1210, SH2D1B, EFCC1, GPR146, CLEC18B, EVI2A, BTG4, GOLGA8R, CFB, CLEC4A, HSD11B1,
SLC38A8, PTPN20, ITGB3, ZC3H12D, COXFA4L2, GDPD3, AGAP2, DLX6, LY9, CYP1A2, C9orf57, PCDHGB2, CCDC166, ABCD2, LRRC38, CHRFAM7A, RNF224, TMEM150B, FITM1, CEACAM16, IL25, LPAR5, TEX36, XCR1, KIF19,
LRRC46, GP2, KCNK7, SERPINC1, MRLN, SP4, PMEPA1, ZNF835, KLF9, DDX47, C6orf118, EIF4EBP1, SHARPIN, LSM11, TPM3, ZNF233, GMEB1, TMEM81, MRPL48, FGFR4, SNCA, ING1, CDC42EP2, CFP, TMEM40,
FASTKD5, IGFLR1, DDX11, RPS13, ANKRD31, SRBD1, C6orf163, TMC8, ZGRF1, RNF14, FBXL17, GLRB, UBQLN1, PPP2R3B, GPHRB, FBXW10, CRY2, ZDHHC18, HCK, OLA1, TMEM39A, CXCL16, CNBD2, ZBTB32, BNIP3L,
HS6ST1, MTMR4, PAXIP1, FAM177A1, ZIK1, TULP2, MBD2, HPS1, IGF2R, TUFT1, FARS2, TAS2R20, PTTG1IP, HSD11B2, ATG10, MEST, COL6A2, TMEM250, PITPNB, GNAI2, SDR42E1, TRIM73

Decreased expression (93):
- EPO (erythropoietin)
- PTGER1 (prostaglandin E receptor 1)
- PTGER4 (prostaglandin E receptor 4)
- KIAA2012 (KIAA2012)
- PHYHIPL (phytanoyl-CoA 2-hydroxylase interacting protein like)
- SLITRK1 (SLIT and NTRK like family member 1)
- MMP20 (matrix metallopeptidase 20)
- OR14A16 (olfactory receptor family 14 subfamily A member 16)
- CYP26A1 (cytochrome P450 family 26 subfamily A member 1)
- LY6G5C (lymphocyte antigen 6 family member G5C)
- MYO1E (myosin IE)
- LOC105378220
- CLNK (cytokine dependent hematopoietic cell linker)
- OXER1 (oxoeicosanoid receptor 1)
- ZC2HC1B (zinc finger C2HC-type containing 1B)
- CYP2C18 (cytochrome P450 family 2 subfamily C member 18)
- GET4 (guided entry of tail-anchored proteins factor 4)
- DCLK3 (doublecortin like kinase 3)
- PTGR3 (prostaglandin reductase 3)
- IGSF22 (immunoglobulin superfamily member 22)
- CNOT8 (CCR4-NOT transcription complex subunit 8)
- CATSPER3 (cation channel sperm associated 3)
- IP6K3 (inositol hexakisphosphate kinase 3)
- CKM (creatine kinase, M-type)
- ERBB4 (erb-b2 receptor tyrosine kinase 4)
- PARP3 (poly(ADP-ribose) polymerase family member 3)
- CD300A (CD300a molecule)
- P2RX2 (purinergic receptor P2X 2)
- GFRA3 (GDNF family receptor alpha 3)
- HIGD1C (HIG1 hypoxia inducible domain family member 1C)
- MTUS2 (microtubule associated scaffold protein 2)
- CPT1B (carnitine palmitoyltransferase 1B)
- TRIM6 (tripartite motif containing 6)
- TPO (thyroid peroxidase)
- SLC10A3 (solute carrier family 10 member 3)
- ODC1 (ornithine decarboxylase 1)
- IGDCC3 (immunoglobulin superfamily DCC subclass member 3)
- SCAMP1 (secretory carrier membrane protein 1)
- CACNB2 (calcium voltage-gated channel auxiliary subunit beta 2)
- GOLM1 (golgi membrane protein 1)
- RYR2 (ryanodine receptor 2)
- ACOT2 (acyl-CoA thioesterase 2)
- MOB2 (MOB kinase activator 2)
- KCNJ11 (potassium inwardly rectifying channel subfamily J member 11)
- CLDN4 (claudin 4)
- STT3A (STT3 oligosaccharyltransferase complex catalytic subunit A)
- CTCF (CCCTC-binding factor)
- PFDN6 (prefoldin subunit 6)
- NPAT (nuclear protein, coactivator of histone transcription)
- MACIR (macrophage immunometabolism regulator)
- GADD45B (growth arrest and DNA damage inducible beta)
- UBE4B (ubiquitination factor E4B)
- CCDC97 (coiled-coil domain containing 97)
- RHOF (ras homolog family member F, filopodia associated)
- SLC30A5 (solute carrier family 30 member 5)
- TTK (TTK protein kinase)
- NFE2 (nuclear factor, erythroid 2)
- ROR2 (ROR family WNT receptor 2)
- RTN1 (reticulon 1)
- DR1 (down-regulator of transcription 1)
- WDR83OS (WD repeat domain 83 opposite strand)
- EIF4ENIF1 (eukaryotic translation initiation factor 4E nuclear import factor 1)
- LYRM4 (LYR motif containing 4)
- AARD (alanine and arginine rich domain containing protein)
- ODAD3 (outer dynein arm docking complex subunit 3)
- TNS2 (tensin 2)
- S1PR1 (sphingosine-1-phosphate receptor 1)
- ADAMTSL2 (ADAMTS like 2)
- TRAF4 (TNF receptor associated factor 4)
- ZNF354C (zinc finger protein 354C)
- TFPI2 (tissue factor pathway inhibitor 2)
- MAD2L1 (mitotic arrest deficient 2 like 1)
- BBOF1 (basal body orientation factor 1)
- COQ10A (coenzyme Q10A)
- CDNF (cerebral dopamine neurotrophic factor)
- ANO6 (anoctamin 6)
- BOC (BOC cell adhesion associated, oncogene regulated)
- DEGS2 (delta 4-desaturase, sphingolipid 2)
- TMEM272 (transmembrane protein 272)
- RAPGEF5 (Rap guanine nucleotide exchange factor 5)
- TYW3 (tRNA-yW synthesizing protein 3 homolog)
- PCK2 (phosphoenolpyruvate carboxykinase 2, mitochondrial)
- E4F1 (E4F transcription factor 1)
- AIM2 (absent in melanoma 2)
- EIF2D (eukaryotic translation initiation factor 2D)
- RTRAF (RNA transcription, translation and transport factor)
- AGFG1 (ArfGAP with FG repeats 1)
- ZNF311 (zinc finger protein 311)
- GPN1 (GPN-loop GTPase 1)
- TRMT10B (tRNA methyltransferase 10B)
- BCAM (basal cell adhesion molecule (Lutheran blood group))
- MED22 (mediator complex subunit 22)
- MORN1 (MORN repeat containing 1)

Set: ELK1
ELK1, member of ETS oncogene family. This gene is a member of the Ets family of transcription factors and of the ternary complex factor (TCF) subfamily. Proteins of the TCF subfamily form a ternary complex by binding to the the serum response factor and the serum response element in the promoter of the c-fos proto-oncogene. The protein encoded by this gene is a nuclear target for the ras-raf-MAPK signaling cascade. This gene produces multiple isoforms by using alternative translational start codons and by alternative splicing. Related pseudogenes have been identified on chromosomes 7 and 14. [provided by RefSeq, Mar 2012] (NCBI Entrez Gene Database, 2002)
